# ETP-45658 for 6hrs GSE56579 mcf7:223

Organism: Homo sapiens
Source: Enrichr library MCF7 Perturbations from GEO
Set type: genes differentially expressed in MCF7 cells after a perturbation
Resource: http://www.ncbi.nlm.nih.gov/geo/

Up-regulated or higher (390):
ABHD4 ABRAXAS1 ADD3-AS1 AKAP3 ALX1 AMY1C ANKRA2 ANKRD1 ANKRD12 ANOS1 ANXA2R APOLD1 ARHGAP12 ARHGAP42 ARID4A ARIH2OS ATF3 ATL1 ATOSA B3GALT4 BBS12 BCL6 BEND2 BEND5 BEX4
BMF BMS1P1 BORCS6 BRD8 BRINP3-DT BTBD8 C12orf76 C15orf62 C1orf54 C2orf15 C3orf18 CABLES1 CACNA2D4 CALCOCO1 CAMKK1 CBX3P2 CCDC112 CCDC191 CCDC200 CCDC28A CCDC70 CCDC77 CCDC85A CCNG2 CCPG1
CD163 CDC25C CDKL3 CDKN2AIP CDNF CDR1 CEMP1 CENPC CENPF CEP126 CEP44 CEP95 CFAP161 CFAP210 CFAP53 CFAP69 CHD6 CIRSR CITED2 CKAP2 CLEC18A CLK4 CNNM1 CNR1 CNTLN
COL4A4 COQ8A COX19 CREBRF CRIPTO3 CSN1S1 CUTALP CUZD1 CXorf51A DCLRE1C DDIT3 DDIT4L DKFZP586B0319 DLX5 DNAAF4 DNAI4 DNAI7 DNAJB2 DNAJC28 DNALI1 DOCK9-DT DSC2 EFCAB7 EFNA1 EGFEM1P
EHHADH ENPP5 ENTREP1 ERMAP ETFBKMT EXPH5 EZH1 FAM133A FAM13B FAM161A FAM161B FAM209B FAM47E FBXL16 FBXL20 FBXO32 FBXO8 FNTA FOXN3 FRAT1 FRAT2 FRMD5 FRMD7 FRY FZD2
GABARAPL1 GABARAPL3 GAS5 GDPD4 GJA4 GKAP1 GLIPR1L2 GLYATL1 GLYATL2 GNAI1 GOLGA6L10 GPR22 GUCY1B2 GULP1 HBP1 HECA HEIH HERC2P7 HINFP HMMR HS1BP3 HSPBAP1 IFIT1 IFIT2 IFNGR1
IFNL3 IFRD1 IFT74 IL15 ING4 INGX INSR IRAK4 IRF5 JMY KCNJ13 KCNJ5-AS1 KCNMB3 KCNN2 KDM3A KDM5B KDM7A KIF15 KIF18A KLF11 KLF15 KLF9 KLHDC1 KLHL24 KRT72
LACC1 LCA5 LCA5L LGALS8-AS1 LINC00324 LINC00526 LINC00612 LINC00886 LINC01548 LOC100289230 LOC100506122 LOC100507022 LOC100507217 LOC100507521 LOC100507557 LOC101928673 LOC157562 LOC283454 LOC283701 LOC283861 LOC286161 LOC389765 LOC642620 LOC728323 LOC730101
LRRC17 LRRC39 LRRIQ1 LRRIQ3 LRRN1 LZTFL1 MAP3K7CL MBTD1 MEIOB MEIOC MIEF2 MIR133A1 MIR9-2HG MIS18BP1 MLLT3 MOAP1 MOB2 MOSPD2 MT1JP MTTP MXD1 MXI1 MYSM1 N4BP2L1 NDC80
NDRG1 NEAT1 NEURL2 NFXL1 NLRP6 NPY1R NR1D2 NR1I3 NR3C1 NR3C2 NR4A2 NTS OSER1-DT OSR2 OTUD1 PABPC5 PAG1 PAIP2B PAX6 PBXIP1 PCAT7 PDCD4 PELI2 PGM2L1 PHF21B
PHF3 PIERCE2 PIK3IP1 PINK1 PIP5K1B PLA2G2E PLAG1 PLEKHM3 PLXNB3 PNRC1 POC5 PPCDC PRELID3A RAB33B RAB40B RAET1K RASSF1 RB1CC1 RBM43 RENBP REPS2 RERGL RETREG1 RFX3 RGPD6
RHOU RNF43 RNF44 RORA RPL13P5 RPS6KA5 RRAGC RSF1 SAMTOR SANBR SCAMP1-AS1 SEPSECS SERPINB10 SERPINI1 SETDB2 SFR1 SH2D3C SIRT1 SLC22A15 SLC25A21-AS1 SLC26A11 SLC60A1 SLU7 SMIM14 SMPDL3A
SNHG1 SNHG12 SNHG32 SNX16 SNX2 SNX33 SOS2 SPATA7 SPDYE1 SPDYE5 SPSB2 SPSB3 SPTSSB STAG3L4 STON1 SWT1 SYT1 TAF1D TAX1BP1 TBC1D15 TBX5 TDRD1 TESK2 TEX12 TEX38
TFDP2 THAP8 TLR3 TMEM170B TMEM182 TMEM200A TMEM242 TNFSF13B TP53INP1 TPPP TPSD1 TRAM2-AS1 TRIM23 TRIM63 TRIQK TRPS1 TSGA10 TTK TTTY10 TXNIP UAP1L1 UBALD2 UCP2 ULK1 UNC5CL
UPF3B USP27X-DT USP53 VAT1L VAV3 VEGFD VMAC VRTN WASIR2 WDR31 XAGE3 YEATS4 YPEL1 YPEL2 YPEL3 YPEL5 ZC2HC1A ZC3H8 ZFAND2A ZFP37 ZFYVE1 ZMAT1 ZNF112 ZNF19 ZNF214
ZNF277 ZNF280D ZNF33B ZNF345 ZNF354A ZNF365 ZNF37BP ZNF550 ZNF571 ZNF572 ZNF596 ZNF821 ZP4 ZRANB3 ZSCAN12

Down-regulated or lower (210):
OR2B2, ASIC2, HSPA2, NOCT, P2RY6, DUSP2, PRSS42P, CCL14, EPHA2, SIRPB2, PRM2, NFYA, LZTS1, BTG2, CCND1, CD83, MS4A8, FGF4, MYH13, MIDN, ZNF132, CXCL1, CTAG1A, BPIFA4P, CORO2B,
PRO0471, SERPINA5, GPRIN1, HOXA1, KRT6A, FBF1, OR51A7, HK2, LOC100127972, CPXM2, CDC42EP2, ASB2, MCL1, NKAPL, DUSP7, COL9A3, HAS3, CFAP300, NANOS1, JMJD6, HBEGF, DUSP6, STK40, KIR3DL3, XKRX,
ABCA17P, KBTBD8, LOC652276, HIVEP3, LINC00939, CA6, ATF5, ADAMTS10, PHLDA1, ZNF812P, LINC01127, SLC16A10, LOC645195, SPRY4, SKIDA1, LOC100507530, SLC20A1, HIC1, TMEM132D-AS1, HSD11B1, SPCS3, H1-9P, EGR2, LOC101929412, LYPD8,
STAR, C20orf173, MYO18B, DKFZP434C153, OR10C1, DNAI1, ZNF469, RGS16, SOD3, HUS1B, SLC35A4, FDCSP, CISH, LIF, FCER1A, CIMIP1, LOC100132014, CYTH4, TNS4, LINC03103, SNHG7, LIMS3-LOC440895, HLA-DRB5, HSPA1A, SOX9,
BLNK, LOC101927502, MARS2, TMEM204, MAT2A, FNDC8, TMCO5A, MUC7, LIPH, CCDC196, TFAP2B, LDLR, RAB7B, ARL4C, NTF3, CSRNP1, C1orf74, DNAJB1, CDKN1A, DSG1, BLACAT1, MAGEA2B, KIAA1755, CABLES2, FLJ25715,
PTGER4, SPARC, MAGEA12, SH3TC1, ANGPTL8, LIMD1, IL4I1, ENC1, ASZ1, CDC42BPG, EGR1, DPPA2, SLC5A6, LOC100505841, KCNK3, HHIP-AS1, PMAIP1, KRT3, PHLDA2, PLK3, KIAA1210, ADORA1, LOC100652999, CSF2, CCL2,
LINC00880, SPRY1, NCOA5, RASL11B, SYNGAP1, IER2, GBX2, PLAUR, HMGA2, NAV3, ZACN, THBS1, AEN, PTAFR, IL13RA2, SLC35D1, LOC100130938, GZMH, PLAGL2, HTR2B, RGS2, PRAG1, MS4A7, MFSD2A, MIA,
IL33R, P2RY2, OR2T5, NTM-AS1, LCN1, CCL22, GBP2, EIF4EBP2, NHSL1, FGFBP1, CDCP1, MAGEA4, PAQR9, TNFRSF21, MPZL3, HTR1D, CXCL2, CDC25A, GALP, PRICKLE1, ERRFI1, IER3, TNF, FOSL1, RELT,
MARCHF4, ISG20L2, CXCL8, SALL1, FOS, MYEOV, ZNF547, SERPINA3, NOG, DUSP5

Study: GSE56579
